# Cluster specific cell sertoli iii, PMC6402656 (Table1)

Organism: Homo sapiens
Source: Enrichr library Table Mining of CRISPR Studies
Set type: hits from tables of published CRISPR screens

Genes (29):
RERG ADHFE1 CPA2 GABRB1 PPP1R3G SYNM AASS PLA2G4C GJB2 MIOX NCEH1 TRIM66 MBNL3 IGF2 CDO1 ZAR1 GPM6B DRP2 CRYM CAGE1 COL22A1 HAO2 EGFLAM ADH1A SLC45A3
ESRP1 INSYN2B MFSD2A STRIP2

Study: PMC6402656
